Organism: Mus musculus
Source: Enrichr library Gene Perturbations from GEO
Set type: genes differentially expressed after knockdown, knockout, mutation or overexpression of the named gene
Resource: http://www.ncbi.nlm.nih.gov/geo/

Up-regulated or higher (264):
Aars1 Abi3bp Acta2 Actg1 Actg2 Actr2 Adamts1 Adgra2 Aebp1 Anxa6 Aprt Asah1 Aspn Ass1 Atp6v0c Atp6v0d1 B2m B3gnt9 Basp1 BC094435 Bgn Cald1 Calm2 Calr Calu
Capn6 Carm1 Cask Cbfb Ccn4 Ccnd3 Cd99 Cdc16 Cdc42ep3 Cfdp1 Chst14 Clic1 Cmtm3 Cnn2 Col1a1 Col1a2 Col3a1 Col5a1 Col6a1 Col6a2 Col6a3 Col7a1 Col8a1 Colgalt1 Copa
Copz2 Coro1b Cox4i1 Cox7a2l Creb3l1 Crlf1 Crtap Csnk2b Cst3 Ctsa Ctsd Ctsk Cul7 Cuta Ddah2 Dnm1 Dnm3os Dpt Dstn Dynlt1a Ebpl Eef1a1 Efemp2 Egr1 Eid1
Elob Epb41l3 Erdr1x Ero1a F3 Fads3 Fau Fbln1 Fbln2 Fbn1 Fbn2 Fermt2 Fgf7 Fibin Fkbp10 Fkbp7 Fkbp9 Flot1 Fmod Ftl1 Gaa Gabarap Galnt2 Gba1 Gga2
Glg1 Glmp Gm10709 Gm11702 Gm12481 Gm12508 Gm4076 Gm8225 Gnai2 Gnas Gng11 Gpc4 Grn Gsto1 Hebp1 Hexa Hmga1b Hoxc6 Hoxc8 Hs6st1 Hsp90ab1 Ifitm3 Igf2r Immp1l Irs1
Itgb1 Itm2b Itm2c Itpr3 Kdelr3 Khdrbs3 Lama2 Lamp1 Limd2 LOC100503055 LOC630855 Loxl2 Ly6a Man2a1 Meg3 Mest Mfap4 Mmp14 Mmp23 Mpnd Msrb1 Mt1 Mtch1 Mtpn Mxra8
Myh9 Myl9 Mylip Myo7a Nagk Ncor2 Ndrg4 Ndufa11 Ndufa13 Ndufa7 Ndufs2 Ndufv3 Nedd4 Nid2 Nme4 Nrp1 Oaf Olfml3 P4ha2 Pcolce Pdgfc Pdgfrb Pdia3 Pdia5 Penk
Picalm Pld3 Plin2 Plk2 Plod3 Postn Ppib Ppp2r1a Prdx4 Psme1 Psme2 Ptk7 Ptms Ptn Ptx3 Pygb Rasa3 Rcn1 Rcn3 Rhoq Rnaset2a Rpl10a Rpl13 Rpl36 Rpl37a
Rpl39l Rplp2 Rpn2 Rps10 Rps18 Rps18-ps6 Rps2 Rps28 S100a4 Scpep1 Sdcbp Sec13 Serpinf1 Sfr1 Spp1 Sh3bgrl3 Sin3b Slc20a1 Slc25a4 Slc29a1 Slc38a4 Slc3a2 Slc40a1 Slc7a5 Smoc2
Snai1 Snrnp27 Snrpd2 Snx9 Sorcs2 Srpx Stmp1 Stub1 Sulf2 Svep1 Tanc1 Tapbp Tcf12 Tcf7l1 Tcp1 Tgfbi Thbs1 Thbs3 Thy1 Timp1 Tmem223 Tmsb10 Tnc Tnmd Tpm4
Tpp1 Ttc28 Tuba1a Tubb5 Ubb-ps Uba52 Uqcc2 Vcan Vdac2 Washc2 Ypel3 Ywhab Zfp703 Zic1

Down-regulated or lower (336):
Ifrd1 Plod2 Pgrmc1 F11r Ltbp3 Ahcyl1 Celf2 Sqle Dhrs3 Serping1 Ccdc80 Rps7 Slc43a3 S100a10 Akt1 Ccn3 Gas1 Naca Cox6a1 Ndufa1 C3 Mgp Ltbp2 Cxcl15 Bicc1
Hspb1 Pdpn Prss12 Ndfip1 Fads2 P4ha1 Oaz1-ps Sqstm1 Hoxb2 Col4a5 Ezr Mgst1 Tmem132a Xist Lama5 Id3 Por Lbp Cyp1b1 Zyx Ermp1 Csf1 Macroh2a1 Igfbp4 Loxl1
Col4a1 Rrp1 Myo1c Col11a1 Dkk3 1200016E24RIK Rhoc Mif H2az1 Mrpl23 Eif3d Rnf130 Phlda1 Rps27l Selenop Lgals3 Ldhb Eif2s3x Eef2 Nnat Peg3 Lgals1 S100a16 Upk3b Akap12
Fn1 Fscn1 Bex3 Podxl Igfbp3 Coxfa4 Bnc1 Jup Palld Gm10268 Tcf21 Gata6 Cd82 Ajuba Laptm4a Cks1b Pcna Fis1 LOC100505088 Crip1 Cox14 Armcx2 Mdh2 Mcm7 Txndc5
Hspg2 Serpinb6b Inmt Rbp1 Gask1b Pakap Npc2 Rpl17-ps9 Ubr5 Gsta4 Tuba1b Eno1b Igfbp6 Gabarapl1 Ptgis Tgm2 Rhou Myrf Steap1 Ugt1a10 Sec14l1 Tgfb3 Malat1 Rpl7a Mta1
Dnaja1 Hacd4 Lum E430024C06RIK Tm4sf1 Cd248 Islr Syne2 Dap Tmsb4x Cdc42ep1 Ccl2 Ghr Fbln7 Hsp90aa1 Crabp2 Rpl31-ps12 Spon2 Rpl34 Col4a2 1200015M12Rik Oxct1 Psmd2 Stard10 Tmem98
Cd81 Rpl36al Rpl36a Rspo1 Lox Fads1 Rpl3 Ptprf Phf5a Ccn1 Cyc1 Col12a1 Npepl1 Rps15 Ccnd1 Kpna2 Clic4 Adam9 Fgf18 Angptl7 6720475J19Rik Ptges3 F2r Wt1 Mfap5 Rpl41
Prdx1 Ogn S100a11 Mmd Neo1 Man1a Rpa1 Prnp Ran Pdlim1 Amotl2 Scd1 Arl4c Plpp3 Tubb6 Nars1 Gapdh Slc25a5 Nherf1 Smdt1 H2ac23 Pkm Cks2 Gadd45b Laptm4b
Ctps1 Tagln2 Igf2 Tmem176b Chchd2 Prg4 Phldb2 LOC100504949 Lpl Dynll2 Arhgdib Tmbim6 C1s1 Sfrp1 3930401B19Rik Atf5 Rps23 Ahr Tor4a Gm13430 Mast2 Ccn2 Cebpb Yaf2 Mrfap1
Gclm Pmepa1 Timp3 Gm5643 Tinagl1 Ankrd13c Ecm1 Mid1ip1 Micos10 Tpi1 Oaz1 Bmp4 Cavin2 Vcp Uqcrb Gpi1 Cd200 Atp1b1 Fam162a Gpx4 Actb Rras2 Uqcr11 Zfp36l1 Fbln5
Pbxip1 Tpd52 Ier3 Atp5f1d Pls3 Gng5 Esd Eif5a Id1 Ucp2 Pawr Slc38a1 Rpl26 Ybx3 Dag1 Nrep Cox6c Hspa5 Rps4l Aopep Rps26 Tsc22d1 Alad Cldn15 Cfl2
Gpm6a Tagln Ptgs1 Park7 Dcn Kcnab1 Ahcy Gm7334 Tmem176a Pfn2 Mmp3 Gm12191 Cstb Hal Tmem14c Anxa3 Pgam1 Rps29 Pacsin2 Fxyd5 Slc25a3 Mtss1 Col5a2 Nfkbia Ctsl
Erh Grb10 Cct6a Aldh1a2 Rbbp7 Cd151 Gpx8 Apoe Rps5 Cyb5r3 Tnfrsf12a Psmb7 Rpl19 H6pd Igfbp2 Cadm4 Arln H19 Cxcl12 Slc48a1 Rpl37rt Gm16374 Stk26 Aldh1a1 Higd2a
Psma2 Slc16a1 Snta1 S100a6 Prdx6 Chchd2l2 Eif4h Sdc4 Bsg Gstm2

Gene list: Akt1 KO mouse GSE2746 sample 220
Study: GSE2746
